Screen: Decreased resistance to drug in CH12F3, Etoposide 25 nM
Species: Mus musculus
Database: BioGRID ORCS
Description: The authors combined chemical screens using 36 DNA-damaging compounds with targeted CRISPR knockout screens focused on 414 DNA repair genes in the mouse CH12F3 lymphoma cell line.
Cells: CH12F3 (Lymphoma Cell Line)
Setup: Drug Exposure, 12 Days, Etoposide 25 nM
Phenotype: response to chemicals
Library: CRISPRn targeted mouse library (Liu, 2020) (CRISPRn, knockout, Cas9)
Format: Pool, negative selection
Genes scored: 566
Analysis: MaGeCK
Hit criterion: Score.1 (p-Value) < 0.05 AND Score.2 (FDR) < 0.05
Study: Liu X (2020), PMID 32355287

Hits (43):
- Abraxas1 (BRCA1 A complex subunit): p-Value 4.96e-06
- Fancm (Fanconi anemia, complementation group M): p-Value 4.96e-06
- Lig4 (ligase IV, DNA, ATP-dependent): p-Value 4.96e-06
- Pcna (proliferating cell nuclear antigen): p-Value 4.96e-06
- Fancc (Fanconi anemia, complementation group C): p-Value 5.46e-05
- Xrcc5 (X-ray repair complementing 5): p-Value 8.44e-05
- Brcc3 (BRCA1/BRCA2-containing complex, subunit 3): p-Value 8.44e-05
- Xrcc6 (X-ray repair cross complementing 6): p-Value 9.43e-05
- Baz1b (bromodomain adjacent to zinc finger domain, 1B): p-Value 9.43e-05
- Trrap (transformation/transcription domain-associated protein): p-Value 0.000134
- Mdc1 (mediator of DNA damage checkpoint 1): p-Value 0.000144
- Fzr1 (fizzy and cell division cycle 20 related 1): p-Value 0.000144
- Foxm1 (forkhead box M1): p-Value 0.000194
- Fanca (Fanconi anemia, complementation group A): p-Value 0.000273
- Mus81 (MUS81 structure-specific endonuclease subunit): p-Value 0.000283
- Fancg (Fanconi anemia, complementation group G): p-Value 0.000342
- Faap100 (Fanconi anemia core complex associated protein 100): p-Value 0.000362
- Rpa3 (replication protein A3): p-Value 0.000372
- Rpl13a (ribosomal protein L13A): p-Value 0.000392
- Pola1 (polymerase (DNA directed), alpha 1): p-Value 0.00072
- Apex2 (apurinic/apyrimidinic endonuclease 2): p-Value 0.000809
- Fancf (Fanconi anemia, complementation group F): p-Value 0.000829
- Prkdc (protein kinase, DNA activated, catalytic polypeptide): p-Value 0.000928
- Babam2 (BRISC and BRCA1 A complex member 2): p-Value 0.00107
- LTO1 (ABCE maturation factor): p-Value 0.00107
- Ercc6l2 (excision repair cross-complementing rodent repair deficiency, complementation group 6 like 2): p-Value 0.00109
- Exo1 (exonuclease 1): p-Value 0.0011
- Babam1 (BRISC and BRCA1 A complex member 1): p-Value 0.00112
- Polq (polymerase (DNA directed), theta): p-Value 0.0012
- Rtel1 (regulator of telomere elongation helicase 1): p-Value 0.00123
- Atm (ataxia telangiectasia mutated): p-Value 0.00126
- Ruvbl1 (RuvB-like AAA ATPase 1): p-Value 0.00143
- Pole2 (polymerase (DNA directed), epsilon 2 (p59 subunit)): p-Value 0.00143
- Hmgb1 (high mobility group box 1): p-Value 0.00143
- Nhej1 (non-homologous end joining factor 1): p-Value 0.00162
- Rnaseh2a (ribonuclease H2, large subunit): p-Value 0.0018
- Fancb (Fanconi anemia, complementation group B): p-Value 0.00199
- Pole3 (polymerase (DNA directed), epsilon 3 (p17 subunit)): p-Value 0.00233
- Mms19 (MMS19 cytosolic iron-sulfur assembly component): p-Value 0.00249
- Ipo7 (importin 7): p-Value 0.00323
- Xrcc2 (X-ray repair complementing 2): p-Value 0.0035
- Cdc45 (cell division cycle 45): p-Value 0.00372
- Ptbp1 (polypyrimidine tract binding protein 1): p-Value 0.00374
